# ERG OE CD34 HUMAN GSE53665 RNASEQ UP

Organism: Homo sapiens
Source: ChEA3 benchmark signatures
Content: genes that go up after a single transcription factor is knocked out, knocked down or overexpressed (GEO study)

Genes (338):
A2M, ACE, ACTB, ACTG1, ACTR2, ACTR3, ADAM10, ADCY6, ADCY7, AHNAK, AKAP13, AKNA, ANKRD13D, ANPEP, ANXA1, ANXA5, APAF1, APP, ARHGAP45, ARHGDIB, ARL6IP5, ARPC1B, ARPC5, ARRB2, ASPH,
ATP1A1, ATP6AP1, ATP6V1B2, B2M, BAZ2A, BIN1, BMP2K, BNIP2, CALM2, CAP1, CAPN2, CAPZB, CCND2, CCNG1, CD164, CD34, CD36, CD74, CD93, CDC50A, CEACAM6, CEP170, CHCHD7, CHST11, CHSY1,
CIITA, CITED2, CLEC10A, CLEC5A, CLTC, CMTM6, CNPY3, CSF1R, CSF3R, CST3, CTSB, CTSH, CTSZ, CYBB, CYFIP1, DAPK1, DAPP1, DDX17, DDX3X, DENND3, DENND4B, DGKZ, DNAJC10, DNAJC13, DOCK11,
DOCK8, DOK3, DPYSL2, EDEM1, EEF1A1, EFHD2, EGFL7, EIF3L, ELK3, EMB, EMILIN1, EMILIN2, ENG, ERG, ETV6, FCGR2B, FCN1, FERMT3, FES, FHOD1, FKBP5, FMNL3, FOS, FSCN1, FTH1,
FTL, FURIN, GABARAP, GAPDH, GAS7, GASK1B, GLIPR1, GNAI2, GNAQ, GNB4, GOLGA8N, GPX1, GRK2, GRN, GSN, H1-0, H3-3A, H3-3B, HDAC5, HDGF, HEG1, HELZ, HERC2P2, HEXB, HIPK3,
HLA-B, HLA-DMB, HLA-DPA1, HNRNPA2B1, IER2, IFI16, IFI30, IL10RA, IL4R, IL6, IL6R, INPP5D, INPPL1, IPCEF1, IRF8, ITGA5, ITGB1, ITGB2, ITGB3, ITM2B, ITSN2, JAK1, JAML, KCTD12, KLF6,
KMT2A, LAP3, LAPTM5, LASP1, LENG8, LPAR6, LRBA, LSP1, LUC7L3, LYST, MACF1, MACROH2A1, MAP3K11, MAP4K4, MAPK1, MARCKS, MAT2A, MBNL1, MCL1, MCM7, MDM2, MEF2A, MEF2C, METTL9, MGAT4A,
MIDEAS, MOGAT1, MRC1, MS4A6A, MSN, MT-CO1, MT-CO2, MT-CO3, MT-CYB, MT-ND1, MT-ND2, MT-ND4, MT-ND4L, MT-ND5, MT-ND6, MTPN, MTRNR2L1, MTRNR2L12, MTRNR2L8, MYH9, MYL6, MYO1F, MYO9B, NABP1, NAIP,
NAP1L1, NAV1, NBEAL2, NCF2, NFAT5, NIBAN2, NKG7, NOTCH1, OGFRL1, OGT, OTULINL, PALD1, PDPR, PFN1, PHYKPL, PICALM, PIEZO1, PIK3AP1, PIK3C2B, PKM, PKN1, PLCB2, PLEC, PLEK, PLXDC2,
PLXNB2, PLXND1, PNISR, PNN, POLE, POLR2A, PPM1F, PPP1R15B, PPT1, PRAM1, PREX1, PRKAA1, PRRC2C, PTK2, PTK2B, PTMA, PTPN1, PTPRE, RAB31, RAB7A, RAB7B, RAP1B, RB1, RBPJ, RCBTB2,
REL, RELT, RESF1, RFLNB, RHOA, RNF213, RPL13A, RPL19, RPL30, RPL37A, RPL9, RPLP0, RPLP1, RPS11, RPS19, RPS29, RPS4X, RPS6KA3, RPS9, RUNX1, S100A4, SAMHD1, SCAMP2, SCARF1, SEMA6B,
SEPTIN9, SERPINB1, SERPINB6, SERPINB9, SH2B3, SH2D3C, SH3BGRL3, SH3BP2, SKAP2, SLC12A7, SLC25A3, SLC25A37, SLC2A3, SLC7A5, SLC7A8, SMC1A, SOCS3, SORT1, SP1, SP100, SPTAN1, SPTBN1, SSR1, STAB1, STAG2,
STK10, STOM, SUN2, SYNE3, TACC1, TCF7L2, TESC, TFEC, TGFB1, THBS1, THEMIS2, TIFAB, TLN1, TLR1, TLR2, TM4SF1, TMSB4X, TNFRSF1A, TNFRSF1B, TPM3, TPT1, TRIM22, TSPAN14, UBC, USP15,
USP9X, VASH1, VASP, VPS13C, VSIG4, VWF, WASF2, WDFY2, WIPF1, WNK1, YBX3, ZFP36, ZNF207
